Increased drug resistance in A-375, Selumetinib 200.0 nM
Homo sapiens, BioGRID ORCS

Phenotypic readout: cell proliferation|With the Avana library screened in lentiCRISPRv2, 97 genes showed selumetinib resistance (A-375 cells; STARS analysis at FDR < 10%).

Cells: A-375 (Melanoma Cell Line)
Setup: Drug Exposure, 14 Days, Selumetinib 200.0 nM
Phenotype: response to chemicals
Library: Avana (CRISPRn, knockout, Cas9)
Format: Pool, positive selection
Genes scored: 2406
Analysis: STARS
Hit criterion: Score.2 (FDR) < 0.1
Study: Doench JG (2016), PMID 26780180

Hits (97):
- TADA2B (transcriptional adaptor 2B): STARS Score 21.1
- NF1 (neurofibromin 1): STARS Score 19.3
- NF2 (NF2, moesin-ezrin-radixin like (MERLIN) tumor suppressor): STARS Score 19
- MED12 (mediator complex subunit 12): STARS Score 16.3
- TADA1 (transcriptional adaptor 1): STARS Score 15.2
- TADA3 (transcriptional adaptor 3): STARS Score 15.2
- SGF29 (SAGA complex associated factor 29): STARS Score 14.9
- UBE2F (ubiquitin conjugating enzyme E2 F (putative)): STARS Score 13.6
- TAF5L (TATA-box binding protein associated factor 5 like): STARS Score 13
- PDCD10 (programmed cell death 10): STARS Score 12.9
- FOXD3 (forkhead box D3): STARS Score 12.4
- ARIH2 (ariadne RBR E3 ubiquitin protein ligase 2): STARS Score 12
- SMARCE1 (SWI/SNF related BAF chromatin remodeling complex subunit E1): STARS Score 11.9
- TAF6L (TATA-box binding protein associated factor 6 like): STARS Score 11.8
- MED23 (mediator complex subunit 23): STARS Score 11.6
- MED15 (mediator complex subunit 15): STARS Score 10.5
- SUPT20H (SPT20 homolog, SAGA complex component): STARS Score 10.2
- RNF7 (ring finger protein 7): STARS Score 10.2
- RB1 (RB transcriptional corepressor 1): STARS Score 9.92
- TAOK1 (TAO kinase 1): STARS Score 9.84
- SMARCD1 (SWI/SNF related BAF chromatin remodeling complex subunit D1): STARS Score 9.72
- SUPT7L (SPT7 like, STAGA complex subunit gamma): STARS Score 9.48
- TP53 (tumor protein p53): STARS Score 9.31
- PRAG1 (PEAK1 related, kinase-activating pseudokinase 1): STARS Score 9.04
- CUL3 (cullin 3): STARS Score 8.92
- KIRREL1 (kirre like nephrin family adhesion molecule 1): STARS Score 8.85
- KEAP1 (kelch like ECH associated protein 1): STARS Score 8.63
- CAND1 (cullin associated and neddylation dissociated 1): STARS Score 8.07
- CCNC (cyclin C): STARS Score 8.03
- MED24 (mediator complex subunit 24): STARS Score 7.82
- SPRED1 (sprouty related EVH1 domain containing 1): STARS Score 7.72
- SUFU (SUFU negative regulator of hedgehog signaling): STARS Score 7.6
- PGD (phosphogluconate dehydrogenase): STARS Score 7.49
- AMOTL2 (angiomotin like 2): STARS Score 7.38
- FRMD6 (FERM domain containing 6): STARS Score 7.09
- ZC3H15 (zinc finger CCCH-type containing 15): STARS Score 7
- CDK8 (cyclin dependent kinase 8): STARS Score 6.81
- KCTD5 (potassium channel tetramerization domain containing 5): STARS Score 6.77
- MED16 (mediator complex subunit 16): STARS Score 6.7
- MED19 (mediator complex subunit 19): STARS Score 6.53
- COQ2 (coenzyme Q2, polyprenyltransferase): STARS Score 6.37
- ACTN4 (actinin alpha 4): STARS Score 6.34
- ANP32B (acidic nuclear phosphoprotein 32 family member B): STARS Score 6.31
- SMARCB1 (SWI/SNF related BAF chromatin remodeling complex subunit B1): STARS Score 6.19
- PDXP (pyridoxal phosphatase): STARS Score 6.1
- SMARCA4 (SWI/SNF related BAF chromatin remodeling complex subunit ATPase 4): STARS Score 6.03
- CUL5 (cullin 5): STARS Score 5.85
- SPRY2 (sprouty RTK signaling antagonist 2): STARS Score 5.81
- MAP4K4 (mitogen-activated protein kinase kinase kinase kinase 4): STARS Score 5.74
- DUSP6 (dual specificity phosphatase 6): STARS Score 5.61
- STK24 (serine/threonine kinase 24): STARS Score 5.5
- JARID2 (jumonji and AT-rich interaction domain containing 2): STARS Score 5.4
- CST3 (cystatin C): STARS Score 5.3
- ARID1A (AT-rich interaction domain 1A): STARS Score 5.18
- PTEN (phosphatase and tensin homolog): STARS Score 5.12
- LINGO3 (leucine rich repeat and Ig domain containing 3): STARS Score 5.09
- SPRED2 (sprouty related EVH1 domain containing 2): STARS Score 5.01
- DCUN1D3 (defective in cullin neddylation 1 domain containing 3): STARS Score 4.92
- HSBP1L1 (heat shock factor binding protein 1 like 1): STARS Score 4.91
- TFF3 (trefoil factor 3): STARS Score 4.9
- KCTD9 (potassium channel tetramerization domain containing 9): STARS Score 4.8
- PAK6-AS1 (PAK6 antisense RNA 1): STARS Score 4.8
- SKI (SKI proto-oncogene): STARS Score 4.79
- TMEM260 (transmembrane protein 260): STARS Score 4.78
- PMAIP1 (phorbol-12-myristate-13-acetate-induced protein 1): STARS Score 4.65
- YBX2 (Y-box binding protein 2): STARS Score 4.61
- LOX (lysyl oxidase): STARS Score 4.6
- GOLGA7 (golgin A7): STARS Score 4.59
- NPC2 (NPC intracellular cholesterol transporter 2): STARS Score 4.59
- FCGBP (Fc gamma binding protein): STARS Score 4.59
- MED10 (mediator complex subunit 10): STARS Score 4.54
- HOXD1 (homeobox D1): STARS Score 4.49
- GRP (gastrin releasing peptide): STARS Score 4.48
- SPTBN1 (spectrin beta, non-erythrocytic 1): STARS Score 4.46
- EVX1 (even-skipped homeobox 1): STARS Score 4.4
- RXRA (retinoid X receptor alpha): STARS Score 4.38
- PPM1A (protein phosphatase, Mg2+/Mn2+ dependent 1A): STARS Score 4.37
- DGKD (diacylglycerol kinase delta): STARS Score 4.33
- ADAMTS5 (ADAM metallopeptidase with thrombospondin type 1 motif 5): STARS Score 4.3
- CRIP2 (cysteine rich protein 2): STARS Score 4.27
- PRELID3A (PRELI domain containing 3A): STARS Score 4.26
- MED13L (mediator complex subunit 13L): STARS Score 4.26
- GFRA4 (GDNF family receptor alpha 4): STARS Score 4.19
- IRGQ (immunity related GTPase Q): STARS Score 4.18
- SLC15A4 (solute carrier family 15 member 4): STARS Score 4.15
- TSPY8 (testis specific protein Y-linked 8): STARS Score 4.13
- RALGAPB (Ral GTPase activating protein non-catalytic subunit beta): STARS Score 4.02
- SBNO2 (strawberry notch homolog 2): STARS Score 4.02
- MED13 (mediator complex subunit 13): STARS Score 3.98
- UBE2R2 (ubiquitin conjugating enzyme E2 R2): STARS Score 3.98
- CDKN2B (cyclin dependent kinase inhibitor 2B): STARS Score 3.91
- LATS2 (large tumor suppressor kinase 2): STARS Score 3.9
- LRRC26 (leucine rich repeat containing 26): STARS Score 3.9
- GPALPP1 (GPALPP motifs containing 1): STARS Score 3.89
- CLDN11 (claudin 11): STARS Score 3.88
- SCARA5 (scavenger receptor class A member 5): STARS Score 3.87
- BICRA (BRD4 interacting chromatin remodeling complex associated protein): STARS Score 3.86
